# Terfenadine_HepG2/C3A

Organism: Homo sapiens
Source: Harmonizome dataset Tahoe Therapeutics Tahoe 100M Perturbation Atlas
Set type: drug perturbation
Association: gene-drug perturbation associations by differential expression of gene following drug perturbation
Measurement: gene expression by RNA-seq

Terfenadine perturbation in HepG2/C3A cell line (Tahoe Therapeutics)

Increased expression (100):
IGF2, SERPINA1, SERPINE1, FNDC3B, IGFBP1, HIVEP2, AFDN, PABPC1, PLOD2, ROBO1, CCL20, GOLGA4, RBM39, PSME4, IGF2BP2, DDIT4, ERRFI1, DTNA, SPAG9, ZFAND3, FHIP1A, BIRC6, DCBLD2, NUP58, EEF2,
MDM2, RPS6, KMT2C, ELL2, TOP1, SVIL, VEGFA, MYO1B, UBA6, KDM3A, ZEB1, SPTBN1, NFAT5, HSPD1, NCKAP1, PLCB1, QKI, GBE1, BTAF1, WAC, DENND4A, PUM2, EIF3A, JMJD1C, FBXO42,
INSIG2, FAM13A, ITCH, RAB6A, SETD5, HP1BP3, WDR45B, PCBP2, BHLHE40, DLC1, GFPT1, ZNF292, CAMTA1, MAP4K3, ARHGEF12, C3, MKLN1, GRB10, RBPJ, JAK1, RBM25, SOS1, MED13, AGAP1, ACSL3,
KMT2E, NEDD9, ANXA5, TBC1D8, MACF1, SPATS2L, MAP2K1, RICTOR, SNX9, MLLT10, PTPN12, HELZ, FTH1, AAK1, RB1CC1, STRN3, FOXP1, ACSL5, DIAPH1, RAB3GAP1, MEMO1, ERO1A, NDRG1, PRAG1, GSPT1

Decreased expression (100):
- GPC6 (glypican 6)
- FN1 (fibronectin 1)
- ENO1 (enolase 1)
- SERPINA3 (serpin family A member 3)
- LRMDA (leucine rich melanocyte differentiation associated)
- MAML2 (mastermind like transcriptional coactivator 2)
- TM4SF1 (transmembrane 4 L six family member 1)
- GPC3 (glypican 3)
- ZBTB20 (zinc finger and BTB domain containing 20)
- TMSB10 (thymosin beta 10)
- EHBP1 (EH domain binding protein 1)
- TPT1 (tumor protein, translationally-controlled 1)
- NPAS2 (neuronal PAS domain protein 2)
- DST (dystonin)
- SAMD4A (sterile alpha motif domain containing 4A)
- DSPP (dentin sialophosphoprotein)
- CP (ceruloplasmin)
- AHNAK (AHNAK nucleoprotein)
- VCL (vinculin)
- SLC38A2 (solute carrier family 38 member 2)
- ITPR2 (inositol 1,4,5-trisphosphate receptor type 2)
- RPS27A (ribosomal protein S27a)
- ASPH (aspartate beta-hydroxylase)
- GMDS (GDP-mannose 4,6-dehydratase)
- APOB (apolipoprotein B)
- NKD1 (NKD inhibitor of Wnt signaling pathway 1)
- PTCHD4 (patched domain containing 4)
- MT2A (metallothionein 2A)
- PEG3 (paternally expressed 3)
- UBC (ubiquitin C)
- FRMD5 (FERM domain containing 5)
- ATP1B1 (ATPase Na+/K+ transporting subunit beta 1)
- AKAP12 (A-kinase anchoring protein 12)
- GAPDH (glyceraldehyde-3-phosphate dehydrogenase)
- LPP (LIM domain containing preferred translocation partner in lipoma)
- FARP1 (FERM, ARH/RhoGEF and pleckstrin domain protein 1)
- PDLIM5 (PDZ and LIM domain 5)
- RPS24 (ribosomal protein S24)
- MBNL3 (muscleblind like splicing regulator 3)
- HDAC4 (histone deacetylase 4)
- RAD51B (RAD51 paralog B)
- LRRTM4 (leucine rich repeat transmembrane neuronal 4)
- APOE (apolipoprotein E)
- ATP10A (ATPase phospholipid transporting 10A (putative))
- DNAH17 (dynein axonemal heavy chain 17)
- PLXDC2 (plexin domain containing 2)
- PTPRK (protein tyrosine phosphatase receptor type K)
- TRIM26 (tripartite motif containing 26)
- A2M (alpha-2-macroglobulin)
- ARL6IP1 (ARL6 interacting reticulophagy regulator 1)
- LDHA (lactate dehydrogenase A)
- H1-0 (H1.0 linker histone)
- RACK1 (receptor for activated C kinase 1)
- RNF213 (ring finger protein 213)
- PTPRF (protein tyrosine phosphatase receptor type F)
- RNASET2 (ribonuclease T2)
- SMAD3 (SMAD family member 3)
- SCN9A (sodium voltage-gated channel alpha subunit 9)
- TRMT11 (tRNA methyltransferase 11)
- HSPA5 (heat shock protein family A (Hsp70) member 5)
- KRT18 (keratin 18)
- ACTN4 (actinin alpha 4)
- ITIH2 (inter-alpha-trypsin inhibitor heavy chain 2)
- LMCD1 (LIM and cysteine rich domains 1)
- CALM2 (calmodulin 2)
- RPL23 (ribosomal protein L23)
- HMGA2 (high mobility group AT-hook 2)
- RPL11 (ribosomal protein L11)
- STK17A (serine/threonine kinase 17a)
- INTS6 (integrator complex subunit 6)
- RPL31 (ribosomal protein L31)
- ARHGAP5 (Rho GTPase activating protein 5)
- PEG10 (paternally expressed 10)
- DOCK4 (dedicator of cytokinesis 4)
- RPS3 (ribosomal protein S3)
- CHST15 (carbohydrate sulfotransferase 15)
- CALM1 (calmodulin 1)
- MYL12A (myosin light chain 12A)
- ATF7IP2 (activating transcription factor 7 interacting protein 2)
- ITGA1 (integrin subunit alpha 1)
- FILIP1L (filamin A interacting protein 1 like)
- RPL9 (ribosomal protein L9)
- KRT19 (keratin 19)
- IGF1R (insulin like growth factor 1 receptor)
- SEPTIN9 (septin 9)
- ITGAV (integrin subunit alpha V)
- ENKUR (enkurin, TRPC channel interacting protein)
- DDX5 (DEAD-box helicase 5)
- RPL12 (ribosomal protein L12)
- ATP1A4 (ATPase Na+/K+ transporting subunit alpha 4)
- ARHGAP18 (Rho GTPase activating protein 18)
- ACTG1 (actin gamma 1)
- KRT23 (keratin 23)
- ZHX2 (zinc fingers and homeoboxes 2)
- ROCK2 (Rho associated coiled-coil containing protein kinase 2)
- RPL36A (ribosomal protein L36a)
- RHOB (ras homolog family member B)
- PTPRM (protein tyrosine phosphatase receptor type M)
- KRT8 (keratin 8)
- JUN (Jun proto-oncogene, AP-1 transcription factor subunit)
